# PDK1 knockdown 96h A549

Organism: Homo sapiens
Source: Enrichr library L1000 Kinase and GPCR Perturbations
Set type: genes differentially expressed after knockdown, knockout, mutation or overexpression of the named gene
Resource: https://clue.io/

Up-regulated or higher (300):
AAMDC, ACADL, ACKR4, ACOX3, ACSL6, ACSS3, ADAMTS12, ADCY1, ADCY9, ADNP2, AFAP1, AKAP5, AMBN, ARHGAP6, ARHGEF15, ARSF, ATF6, ATG12, AVPR2, BBS7, BTF3P11, BTN2A3P, C8orf44, CACNG1, CCNP,
CCZ1, CDC40, CDH8, CDK7, CELSR2, CGA, CLUH, CMKLR2, CNR2, COXFA4L2, CROCC, CSRP3, CTIF, CYTH4, DCAF13, DDO, DELE1, DGCR6L, DHRS7, DHX34, DKFZP547G183, DNAH2, DOP1A, DUX4L8, DYRK2,
DZANK1, EDA, EDN2, EEA1, EID1, EIF3M, EIF5B, EPB42, EPHA1, ESM1, ETV3, EVI5, FAM106A, FAM13C, FAM20B, FERRY3, FLJ21369, FOXD3, FRMPD1, GBX2, GCKR, GFI1B, GIT2, GLP1R, GLRA1,
GLRX, GOLGA2P5, GON4L, GPALPP1, GPR135, GPR21, GPR4, GPR52, GPR65, GPR75, GREB1L, GTF3C5, H1-1, H3C11, H4C6, HEATR6, HECW1, HERC4, HES2, HESX1, HFE, HMCES, HOXA2, HOXA3, HOXD9,
HS6ST1, HSD3B1, HTR7P1, IFNA16, IFT56, IL12B, IL9R, IMPG1, INPP5E, INVS, IQCH, IVD, KCNS1, KCTD17, KIF3A, KIR3DX1, KLHDC2, KLHL35, KLRC3, KRT35, KRT38, LAMA2, LDHAL6B, LILRP2, LOC100130741,
LOC100131510, LOC100134713, LOC51145, LOC729799, LOC81691, LRIG2, MAGEA11, MAGEB4, MAP1LC3C, MAP4K3, MAPK11, MARK3, MC1R, MCF2, MEP1B, MEPCE, METTL5, MOGAT2, MTRR, MUC3A, MUM1, MYH6, MYT1, NAG18, NANS,
NCOA2, NDUFA8, NEIL1, NFKB2, NIT1, NOS2, NOTCH3, NPAP1, NPY2R, NVL, OR2H1, OR2H2, OR2J2, OR6A2, OR7C1, ORAI3, PARPBP, PAX1, PCDH11X, PCDH11Y, PCDHGA11, PDCL, PDE4C, PFKFB2, PGBD5,
PHKA2, PHLPP2, PKD2, PML, PODNL1, POLL, PPP4R2, PPY2P, PRKAG2, PRO2012, PSG11, PSMA5, PSTPIP2, PTGIR, PTH, QTMAN, RAB6A, RAB9BP1, RAD51, RALGDS, RAPGEF3, RARS1, RASGRP2, RAVER2, RBM12B,
RBM7, RFX3, RNF19A, RPL13, RPL5, RPL6, RPL7, RPL9, RPS14, RPS14P3, RPS17, RPS3A, RUNX1, SCAI, SCARB1, SDAD1, SELENOP, SEMA6A, SERPINB7, SERTAD3, SHC3, SIX3, SKAP1, SKI, SLC11A1,
SLC16A10, SLC1A4, SLC28A2, SLC4A5, SLC6A5, SNX16, SNX7, SPACA1, SPEF1, SPTB, SPTLC3, SSX3, SSX7, STX2, SYCE1L, SYT12, TAF1, TAF11, TAGLN2, TBC1D13, TBC1D29P, TBC1D30, TBX1, TBX5, TCAF1,
TDRD1, TDRD3, TEDAR, TEX13B, TGS1, TH, THAP9, TJP3, TMA7, TMEM254, TNFAIP1, TNFRSF11A, TNFRSF11B, TNFRSF4, TNK1, TPRA1, TRADD, TRAPPC13, TRIM10, TRIM27, TRPM6, TSPAN32, TUB, UBE2D1, UROD,
UTRN, VENTX, VENTXP1, VHL, VPS26A, VPS8, WIF1, WNT1, WNT2B, ZC3H3, ZC3H7B, ZFYVE16, ZFYVE9, ZMYM5, ZNF205-AS1, ZNF221, ZNF268, ZNF343, ZNF391, ZNF394, ZNF471, ZNF614, ZNF81, ZNF839, ZSCAN26

Down-regulated or lower (300):
ABCA7, ABCB7, ABCG4, ABHD17B, ABI2, ADAM10, ADAM20, ADCY8, AGFG2, AGPS, AGRN, AHCYL1, AKR1C3, ANAPC13, ANKRD12, ANKRD40CL, ANP32A, ARFGAP2, ARNT, ARRB1, ASAP3, ASPHD1, ATAD3A, ATG4B, ATP1B1,
ATP5F1B, ATP5F1D, ATP6V1G2, ATP8A2, ATP8B4, B3GAT3, B3GNT4, BARX2, BCL2L10, BEAN1, BLVRA, BOP1, BORCS8, C11ORF48, CAB39, CACFD1, CADM4, CAND2, CARHSP1, CCDC121, CCNL2, CD1C, CD28, CDCA8, CDK2AP1,
CDK5R2, CFAP74, CHN2, CHST12, CHST3, CKAP5, CLCN4, CLSTN1, CLTA, CLTB, CNGB3, CNNM1, COL18A1, COPS8, COX6A1, CRY2, CRYBB2P1, CSNK1G2, CSRP1, CSTPP1, CTCF, CUL3, CUX1, CWF19L1, CYCS,
CYP7B1, DCAF11, DCT, DOP1B, DPEP3, DUOX1, EIF3K, EIPR1, ELAPOR1, ELP4, EPB41L4B, EPHX3, ESPL1, F2RL2, FAM110D, FGF18, FKSG49, FOXJ1, FOXM1, FPR3, FUT2, FUT5, GALNT2, GDF15, GEM,
GFRA3, GGCX, GJB3, GLB1L, GNAI1, GOT2, GP2, GPAA1, GPN2, GPX1, GPX7, GSC2, GSK3A, GTF3C2, GTF3C3, HAND2-AS1, HIVEP3, HMGB1, HMOX2, HNRNPA3P1, HOXA5, HPGD, HS3ST1, HTATIP2, HTR1D,
ID1, IGF1R, IGFALS, IL11RA, IL24, INHBB, INSL6, IRAK1, IRGC, ITGA10, KAT8, KCNC2, KHDC4, KIAA0040, KIDINS220, KIF5C, KLC2, KLF12, KLHDC10, KLK13, KRT76, LGALS4, LMO1, LOC100507284, LRP1,
LRRC19, LSM5, MAB21L2, MAF, MAFB, MALL, MAMLD1, MAP4K2, MAPK13, MARCHF7, MARCO, MARS1, MCTS1, MECR, MEST, MGAT1, MKLN1, MLEC, MMP11, MMP13, MRC2, MRM2, MRPS14, MTMR1, MUC8,
NABP2, NECTIN2, NFATC1, NFYA, NIN, NIPBL, NKIRAS2, NNT, NPC1L1, NPR2, NUFIP1, NUP50, NYNRIN, OR51E2, ORMDL2, OTUD7B, PAFAH1B3, PAK1, PCBD1, PCNA, PCSK2, PEX5, PHF20L1, PHF7, PHTF1,
PIGV, PITPNC1, PKNOX2, PLEKHF2, PLEKHH3, PNMA2, POLR2E, POLR2L, POU6F1, PPP1R17, PRKCA, PRKCH, PROC, PSMC3, PSMC3IP, PTDSS2, PTH1R, PTPRJ, PUF60, PYCR3, RARS2, RCE1, RETREG3, RFX7, RNF40,
RNF8, RNPEPL1, RPS15A, RPS24, RPS28, RXYLT1, SCAPER, SCN7A, SEC24D, SEMA6D, SERPINB3, SHARPIN, SIDT2, SIPA1L3, SLC19A1, SLC25A40, SLC2A2, SLC35A5, SLC35C1, SLC52A2, SMAD6, SMAGP, SMARCC2, SMO, SNRNP35,
SPINK1, SPRR3, SPSB3, SPTBN4, SRC, SSTR1, ST8SIA2, STAMBPL1, STIM1, STK11, STXBP3, SUCLG1, SYNGR2, SYNJ2, TACC1, TAF6, TAFAZZIN, TBL2, TENT4A, TIMM10, TMCO1, TMEM131L, TMEM248, TNFRSF1A, TNKS2,
TOP3A, TPP1, TRIB3, TRIP12, TRIP13, TUBG1, TXN2, TXNRD1, TYMS, UBA7, UBE2I, UBE2N, UBE4B, UCP2, USP11, VWA7, WNT16, YWHAZ, ZBED5, ZBTB32, ZMAT4, ZNF16, ZNF227, ZNF507, ZNF536
